# AE-71-CB15_1uM

Organism: Homo sapiens
Source: Harmonizome dataset NIBR DRUG-seq U2OS MoA Box Gene Expression Profiles
Set type: drug perturbation
Association: gene-drug perturbation associations by differential expression of gene following drug perturbation
Measurement: gene expression by RNA-seq

Dose=1uM, Ubenimex, Membrane Alanine Aminopeptidase (Aminopeptidase N) Inhibitors;Leukotriene A4 Hydrolase Inhibitors targeting ANPEP, LTA4H, LAP3 (Novartis, 72172)

Increased expression (10):
CDC20, RPS11, PPDPF, UQCC3, TNNT1, CORIN, PGP, NAA10, GSTP1, SAA2

Decreased expression (68):
CD164, SVIP, PIGW, ADNP, CMC4, NSMCE3, DNAJC7, TNPO1, ARPC5, CDKN2D, DHRS2, CMTM8, JARID2, UQCRB, SMOX, TIMELESS, STARD4, IRS1, KCNH8, MBLAC1, TPI1, C19orf12, COQ4, ID3, GMPR2,
RNF103-CHMP3, SLC29A3, MED20, CCDC6, TFG, UBE2R2, ARHGEF1, EEF2KMT, ACLY, ACOX1, SCAF4, IFT57, RHOBTB3, FRMD6, TOMM22, DDX1, YBX3, ADPGK, CLSTN1, MRPL53, GABPB1, PNISR, CLIC4, HNRNPA2B1, MTPN,
FGF23, TMED4, ZNF207, CACNA1A, GXYLT2, VMP1, TGFB2, TELO2, CREBZF, MAPK3, SUMO4, SYNRG, KANSL2, RBM28, BRK1, DAGLB, EGFLAM, KCTD14

Link: https://pubchem.ncbi.nlm.nih.gov/compound/72172
